# zuclopenthixol-4261

Organism: Homo sapiens
Source: Harmonizome dataset CMAP Signatures of Differentially Expressed Genes for Small Molecules
Set type: small molecule perturbation
Association: gene-small molecule associations by differential expression of gene following small molecule perturbation
Measurement: gene expression by microarray

Increased expression (97):
ABCC9, ACAP1, ADAM22, AGXT, ANKRD53, ATN1, B3GALT2, CCL5, CD6, CEACAM5, CLEC4A, CLIC2, CLMN, COL2A1, DCC, DGCR5, DMWD, DNAJB5, DSC1, EFS, EPHA7, ESR1, FAM149A, FRMD8, GLRA2,
HRG, HSPA6, HTR3B, HTR5A, IDS, IGFALS, IGLJ3, INS, KCNC1, KCND3, KCNJ9, KCNQ1, KLK3, KRTAP1-3, KYNU, LARGE1, LILRA4, LINC00474, LST1, LY6G6D, MAP2K7, MAPK8IP3, MARK2, MCF2L, MFAP3L,
MNMIP1, MUC4, MYCNOS, MYH13, MYOZ1, NCR1, NFKBIB, NHERF2, NHLH2, NLRP3, NME8, NMUR1, NR0B1, NUMA1, NUP88, OR1G1, PCDHB17P, PCSK6, PDGFRA, PECAM1, PHF7, PRDM12, PRDM14, PRDM2, PTGDS,
PYY2, RASAL1, RCE1, REEP1, RETN, RHO, RS1, SI, SLCO1C1, SLFN12, SNCG, SNED1, SOX14, SVIL, TBC1D2, TLR8, TMPRSS4, TRAF3IP3, TRO, TRPC2, TTLL5, XAF1

Decreased expression (98):
PALMD ATAD5 GRAMD1C OSR2 SPRYD7 MBTPS2 FBXL7 SHROOM2 THBS3 CPLANE1 BNC1 EFNA3 OSGEPL1 PMCH ZNF10 LLPH PHC1 PLA2G7 GPATCH2L CCP110 TEDC2 EMSY DIPK1A CAND2 KIAA0753
ANKFY1 ASPSCR1 METTL16 TRDMT1 PLPPR4 FAT4 TMEM186 HOXA1 ZNF492 MGAT4A DYNC1I1 VGLL3 PRR4 CHMP6 NDP IL36RN YOD1 HOXC5 TLR2 POM121 BGLAP HOOK1 PRPH CLDN11 FBXW7
IFNA17 ST3GAL5 GMEB1 NR1H3 CLDN15 LRRC37A4P MTR ABCA3 IFT54 BRAF MAST3 ADCY6 EML4 ZNF767P ENTPD7 CNIH3 CHRM3 RNF126P1 PLA2G4A KCNMB4 LOC730101 CATSPERZ TXLNG CRYBB2P1 TMEM242
HERC6 AEN SMARCD3 PRKAR2B PAK3 ZNF778 TAGLN3 GDAP1 KMT5A NFKBIL1 ZNF76 FAM50B GTF2H2B PTK7 CTSO CUZD1 TSPAN8 ADPRM KIF3A ANOS1 H3C3 BOLA1 SLITRK5
